# BRD-K17293545

Organism: Homo sapiens
Source: Harmonizome dataset LINCS L1000 CMAP Chemical Perturbation Consensus Signatures
Set type: small molecule perturbation
Association: gene-small molecule associations by differential expression of gene following small molecule perturbation
Measurement: gene expression by L1000 assay

Increased expression (177):
MMACHC, TOE1, PFAS, MRPS18B, GNG5, IPO9, FHL3, MOCS3, SNRNP40, TSR1, SIPA1L3, COA7, TOR4A, NELFCD, PDE6H, LRFN4, EEF2KMT, NAGLU, CRX, C12orf43, MTNR1B, RRS1, MYC, LRRC75B, MPDU1,
JADE2, ID2, PFN1, SPDL1, SRRM1, GPATCH4, USE1, MUC7, DNASE2B, RHOF, NLE1, FAM86C1P, SPRR3, PIGO, CDK4, SENP3, ID1, FADD, RAD51D, NDUFS2, SLC4A2, PSMD7, METTL1, HMGA2, PRMT5,
MUS81, LSM2, KCNK5, HNRNPUL1, MAGEA10, PPP1R14B, PEX19, KCTD15, FAM215A, DDX31, NRL, CYREN, PHACTR2, ARRB1, RND2, THOC6, CZIB, FAM86B1, BANF1, RBBP9, MRPS18A, GRWD1, MTHFS, ANP32A, COMT,
FKRP, DARS2, SLC29A1, MAGEA4, CHRNB1, MRGBP, USP49, HGH1, MLST8, SDAD1, ZNF512B, PCDHB11, ANTKMT, PRORP, FOXL1, SERBP1, DUSP12, MRPL11, TP53, RSL1D1, NREP, GPN2, RREB1, ZBTB35, IL12B,
KRT37, SMR3B, C6orf15, BYSL, INTS3, ATP11A, ID3, COX10, DARS1, HTR1D, IMPG2, RBFA, ITGA3, PPRC1, APRT, SMYD5, MRPS34, MRPL19, NOL6, EDN2, VENTX, UBE2E3, UQCRFS1, PRR7, CENPN,
SUCLG2, ZNHIT2, ALKBH4, SMAD3, RXFP3, GANAB, ASXL2, DDX51, KCNC4, LRP5, ATP5MC2, JMJD7, DPP3, GGCX, VEGFB, NINJ1, CST2, TNPO2, LPAR4, RNF121, GPR39, SYDE1, PDSS1, MAIP1, MCM3AP-AS1,
FRMD8, HEATR3, TRNAU1AP, TMEM223, ARHGEF40, SNHG20, RPS6KA4, WARS2, CAVIN1, OSBP2, SNORA21, ANKFY1, PMF1, UBIAD1, FBXL8, FPGS, KIF14, EXOSC2, SLC29A2, DMC1, DHODH, MPG, HAUS4, FARSA, NOL12,
DDX19A, NPM3

Decreased expression (116):
TBPL1, MBNL2, OVGP1, LAMP2, BNIP3L, IL1RAP, HNRNPH2, ZNF451, WDR47, RALA, NUCB2, KLHL24, MBD1, LANCL1, BAMBI, UBE4A, YTHDF3, TNKS, CPNE3, RAB11A, COL21A1, SYBU, MTHFD2, VLDLR, GALNT3,
VPS26A, OSR2, OXCT1, RMC1, PHTF2, SETX, OTUD3, RORA, HLA-A, WAPL, ACAP2, BLCAP, TSPYL2, ASAH1, PIKFYVE, ATP6V1E1, RNF38, OPTN, ZBTB11, CBLB, HSPA2, PLEKHM1, IP6K2, PCMT1, CCP110,
MX1, IL1R1, TBXT, WDR44, CALCOCO2, CDS1, SARAF, MFAP3L, HAGH, GCH1, ST6GALNAC5, MORC3, MBNL1, NKRF, TIPARP, ATG4A, SEL1L, WRAP73, STK3, MKRN1, EPRS1, CDC37L1, SEPTIN6, ENPP4, NHS,
NFIL3, STK38L, SERINC3, IL33R, HSPA4L, CDR2, SUCO, IFIT5, HERC5, CRYM, C1orf115, GOLGA8H, TNFAIP3, CSRNP2, SACM1L, TUFT1, SMARCD2, BNIP3, PPFIA3, DYNC1LI1, SPDEF, TUBB4A, UVRAG, RLN2, CALCOCO1,
KIAA0930, PLLP, PNP, PRKCZ, RGS2, IFI6, ASNS, MOSPD1, MTFR1, FBXO3, MMP1, GTF2B, FBXO28, STK17A, TBK1, GMPR
